Gene set: CPC006 MCF7 6H-BRD-K00317371-10.0
Species: Homo sapiens
Database: Enrichr library LINCS L1000 Chem Pert
Set type: genes differentially expressed after treatment with a drug or compound
Resource: https://clue.io/

Up-regulated or higher (86):
- RREB1 (ras responsive element binding protein 1)
- MTMR8 (myotubularin related protein 8)
- UBQLN2 (ubiquilin 2)
- CPE (carboxypeptidase E)
- APEH (acylaminoacyl-peptide hydrolase)
- CNOT3 (CCR4-NOT transcription complex subunit 3)
- C3orf18 (chromosome 3 open reading frame 18)
- GNL3L (G protein nucleolar 3 like)
- DPT (dermatopontin)
- ATXN2L (ataxin 2 like)
- HLF (HLF transcription factor, PAR bZIP family member)
- COLGALT2 (collagen beta(1-O)galactosyltransferase 2)
- OPRM1 (opioid receptor mu 1)
- CLCNKB (chloride voltage-gated channel Kb)
- IFI44L (interferon induced protein 44 like)
- NR2F6 (nuclear receptor subfamily 2 group F member 6)
- ASB4 (ankyrin repeat and SOCS box containing 4)
- IFNA2 (interferon alpha 2)
- G3BP2 (G3BP stress granule assembly factor 2)
- TBC1D1 (TBC1 domain family member 1)
- ZNF83 (zinc finger protein 83)
- ADCYAP1 (adenylate cyclase activating polypeptide 1)
- CLDN7 (claudin 7)
- PMS2P5 (PMS1 homolog 2, mismatch repair system component pseudogene 5)
- CDV3 (CDV3 homolog)
- ASH1L (ASH1 like histone lysine methyltransferase)
- CD40 (CD40 molecule)
- SLC26A1 (solute carrier family 26 member 1)
- DHX9 (DExH-box helicase 9)
- PTMA (prothymosin alpha)
- CFH (complement factor H)
- NR0B1 (nuclear receptor subfamily 0 group B member 1)
- PRPF18 (pre-mRNA processing factor 18)
- ADRA1A (adrenoceptor alpha 1A)
- PNLIPRP2 (pancreatic lipase related protein 2 (gene/pseudogene))
- AKAP9 (A-kinase anchoring protein 9)
- SLC25A46 (solute carrier family 25 member 46)
- TMT1A (thiol methyltransferase 1A)
- APOC4 (apolipoprotein C4)
- DLEC1 (DLEC1 cilia and flagella associated protein)
- AQP4 (aquaporin 4)
- ATOSB (atos homolog B)
- DRD1 (dopamine receptor D1)
- ALG12 (ALG12 alpha-1,6-mannosyltransferase)
- EIF5A (eukaryotic translation initiation factor 5A)
- ZNF821 (zinc finger protein 821)
- KNL1 (kinetochore scaffold 1)
- IFT81 (intraflagellar transport 81)
- BMP1 (bone morphogenetic protein 1)
- ATRAID (all-trans retinoic acid induced differentiation factor)
- AHCYL2 (adenosylhomocysteinase like 2)
- CPEB1 (cytoplasmic polyadenylation element binding protein 1)
- CD44 (CD44 molecule (IN blood group))
- ITGB3 (integrin subunit beta 3)
- APOD (apolipoprotein D)
- AIMP2 (aminoacyl tRNA synthetase complex interacting multifunctional protein 2)
- DICER1 (dicer 1, ribonuclease III)
- RAB11A (RAB11A, member RAS oncogene family)
- PDE4DIP (phosphodiesterase 4D interacting protein)
- FRS2 (fibroblast growth factor receptor substrate 2)
- ASGR2 (asialoglycoprotein receptor 2)
- BNIP3L (BCL2 interacting protein 3 like)
- PSG3 (pregnancy specific beta-1-glycoprotein 3)
- NR0B2 (nuclear receptor subfamily 0 group B member 2)
- CHGA (chromogranin A)
- NRF1 (nuclear respiratory factor 1)
- TRIM13 (tripartite motif containing 13)
- CNOT8 (CCR4-NOT transcription complex subunit 8)
- LOX (lysyl oxidase)
- SH3BP5 (SH3 domain binding protein 5)
- PAX4 (paired box 4)
- UBE2C (ubiquitin conjugating enzyme E2 C)
- JAK3 (Janus kinase 3)
- TMEM70 (transmembrane protein 70)
- ZKSCAN4 (zinc finger with KRAB and SCAN domains 4)
- HLTF (helicase like transcription factor)
- BRCA2 (BRCA2 DNA repair associated)
- IL16 (interleukin 16)
- LAMB4 (laminin subunit beta 4)
- NPY6RP (neuropeptide Y receptor Y6, pseudogene)
- ARHGAP33 (Rho GTPase activating protein 33)
- HBB (hemoglobin subunit beta)
- CLTB (clathrin light chain B)
- OGT (O-linked N-acetylglucosamine (GlcNAc) transferase)
- AURKA (aurora kinase A)
- PTK2B (protein tyrosine kinase 2 beta)

Down-regulated or lower (121):
ABCB8 ACAP1 ADAM22 ADGRL4 ADK ADSL AGK ALDOC AMDHD2 ANGPTL2 ANKRD36BP2 APLP2 ARG2 ARHGAP32 ARHGEF15 ARID3B ARID5B ASPH ATF6 ATP2A3 ATP2C1 ATP6V1C1 AURKB BACH1 BSPRY
BTG3 CA12 CACNA2D3 CACNB3 CAMKK2 CCDC33 CCDC40 CCDC6 CD3G CD4 CD83 CDC25B CEP104 CEP112 CHM CHTOP CNIH1 COMMD4 CREBBP CSF3R CSGALNACT2 CSNK2A1 CTTN CX3CR1 CYP4A11
DDX4 DDX41 DEFB1 DENND1C DGKG DLG1 DLGAP5 DNM1 DOP1A DPP3 DSP DUSP1 EDNRB EED ELK4 EML3 ESRRA EVL EYA2 EZR FBRS FCER1G FCER2 FDFT1 FFAR3
FOXF1 FUT7 GFPT1 GFPT2 GRIN1 GRK5 HAUS5 HDGFL3 HES1 HIF1AN HK2 HROB IARS2 IFT74 IPO13 KAT6A KCNC3 KLHL21 LYRM9 MAP2K5 MYO10 MYRF NRG1 NUP93 NUSAP1
PCGF2 PPP2R5B PYCR1 QTMAN RAC2 RPN1 SKIC2 SLC30A3 SLC35A1 SORBS3 STAT5B STUB1 TAOK2 TFDP1 TMCO1 TMEM97 TSPAN3 USP6NL VAV3 XPNPEP1 ZNF586
